Organism: Homo sapiens
Source: Harmonizome dataset Tahoe Therapeutics Tahoe 100M Perturbation Atlas
Set type: drug perturbation
Association: gene-drug perturbation associations by differential expression of gene following drug perturbation
Measurement: gene expression by RNA-seq

Increased expression (100):
- PABPC1 (poly(A) binding protein cytoplasmic 1)
- TXNRD1 (thioredoxin reductase 1)
- GAPDH (glyceraldehyde-3-phosphate dehydrogenase)
- SCD (stearoyl-CoA desaturase)
- EEF2 (eukaryotic translation elongation factor 2)
- AHNAK (AHNAK nucleoprotein)
- GARS1 (glycyl-tRNA synthetase 1)
- CENPF (centromere protein F)
- CANX (calnexin)
- VIM (vimentin)
- LDHA (lactate dehydrogenase A)
- ERO1A (endoplasmic reticulum oxidoreductase 1 alpha)
- DYNC1H1 (dynein cytoplasmic 1 heavy chain 1)
- CDK19 (cyclin dependent kinase 19)
- BCAS3 (BCAS3 microtubule associated cell migration factor)
- RTN4 (reticulon 4)
- TNFRSF10B (TNF receptor superfamily member 10b)
- AARS1 (alanyl-tRNA synthetase 1)
- ERBIN (erbb2 interacting protein)
- AKAP9 (A-kinase anchoring protein 9)
- HSPA9 (heat shock protein family A (Hsp70) member 9)
- PHC3 (polyhomeotic homolog 3)
- KMT2C (lysine methyltransferase 2C)
- YEATS2 (YEATS domain containing 2)
- TNPO1 (transportin 1)
- GOLGA4 (golgin A4)
- EPRS1 (glutamyl-prolyl-tRNA synthetase 1)
- EEF1A1 (eukaryotic translation elongation factor 1 alpha 1)
- HSP90AB1 (heat shock protein 90 alpha family class B member 1)
- MTHFD2 (methylenetetrahydrofolate dehydrogenase (NADP+ dependent) 2, methenyltetrahydrofolate cyclohydrolase)
- TOP2A (DNA topoisomerase II alpha)
- IARS1 (isoleucyl-tRNA synthetase 1)
- MKI67 (marker of proliferation Ki-67)
- TMEM41B (transmembrane protein 41B)
- ZNF292 (zinc finger protein 292)
- TRERF1 (transcriptional regulating factor 1)
- OGA (O-GlcNAcase)
- XPO1 (exportin 1)
- HSP90B1 (heat shock protein 90 beta family member 1)
- ACTR2 (actin related protein 2)
- ANKRD11 (ankyrin repeat domain 11)
- CLTC (clathrin heavy chain)
- HSPA5 (heat shock protein family A (Hsp70) member 5)
- MAP1LC3B (microtubule associated protein 1 light chain 3 beta)
- GPBP1L1 (GC-rich promoter binding protein 1 like 1)
- FTH1 (ferritin heavy chain 1)
- FNIP1 (folliculin interacting protein 1)
- PCBP2 (poly(rC) binding protein 2)
- CNBP (CCHC-type zinc finger nucleic acid binding protein)
- TCEA1 (transcription elongation factor A1)
- ANXA1 (annexin A1)
- XPOT (exportin for tRNA)
- MIDEAS (mitotic deacetylase associated SANT domain protein)
- ANKRD50 (ankyrin repeat domain 50)
- NCKAP1 (NCK associated protein 1)
- WDR26 (WD repeat domain 26)
- EIF1 (eukaryotic translation initiation factor 1)
- ASNS (asparagine synthetase (glutamine-hydrolyzing))
- MAP4 (microtubule associated protein 4)
- SBNO1 (strawberry notch homolog 1)
- YARS1 (tyrosyl-tRNA synthetase 1)
- CSDE1 (cold shock domain containing E1)
- BPTF (bromodomain PHD finger transcription factor)
- CEP170 (centrosomal protein 170)
- NCAPD2 (non-SMC condensin I complex subunit D2)
- RAB6A (RAB6A, member RAS oncogene family)
- UBXN7 (UBX domain protein 7)
- DARS1 (aspartyl-tRNA synthetase 1)
- CKAP5 (cytoskeleton associated protein 5)
- PSAT1 (phosphoserine aminotransferase 1)
- PYGB (glycogen phosphorylase B)
- LUC7L2 (LUC7 like 2, pre-mRNA splicing factor)
- CD109 (CD109 molecule)
- ARHGAP12 (Rho GTPase activating protein 12)
- KLHL24 (kelch like family member 24)
- CUL4B (cullin 4B)
- PTTG1IP (PTTG1 interacting protein)
- GPT2 (glutamic--pyruvic transaminase 2)
- ZNF148 (zinc finger protein 148)
- AVL9 (AVL9 cell migration associated)
- KIF1B (kinesin family member 1B)
- PUM2 (pumilio RNA binding family member 2)
- SP3 (Sp3 transcription factor)
- ANLN (anillin, actin binding protein)
- FXR1 (FMR1 autosomal homolog 1)
- IGF2BP3 (insulin like growth factor 2 mRNA binding protein 3)
- GFPT1 (glutamine--fructose-6-phosphate transaminase 1)
- SFPQ (splicing factor proline and glutamine rich)
- RAD23B (RAD23 nucleotide excision repair protein B)
- RB1CC1 (RB1 inducible coiled-coil 1)
- ITCH (itchy E3 ubiquitin protein ligase)
- CSNK1A1 (casein kinase 1 alpha 1)
- SF3B1 (splicing factor 3b subunit 1)
- RAI1 (retinoic acid induced 1)
- PJA2 (praja ring finger ubiquitin ligase 2)
- RPRD2 (regulation of nuclear pre-mRNA domain containing 2)
- NUP58 (nucleoporin 58)
- ASPM (assembly factor for spindle microtubules)
- STXBP5 (syntaxin binding protein 5)
- ZFR (zinc finger RNA binding protein)

Decreased expression (100):
- TP63 (tumor protein p63)
- PSD3 (pleckstrin and Sec7 domain containing 3)
- CD44 (CD44 molecule (IN blood group))
- NFAT5 (nuclear factor of activated T cells 5)
- SEMA3A (semaphorin 3A)
- PTMA (prothymosin alpha)
- DST (dystonin)
- RASSF8 (Ras association domain family member 8)
- CADM2 (cell adhesion molecule 2)
- IMMP2L (inner mitochondrial membrane peptidase subunit 2)
- MT2A (metallothionein 2A)
- HLA-B (major histocompatibility complex, class I, B)
- PARP14 (poly(ADP-ribose) polymerase family member 14)
- PDE10A (phosphodiesterase 10A)
- STAT1 (signal transducer and activator of transcription 1)
- RIGI (RNA sensor RIG-I)
- HSP90AA1 (heat shock protein 90 alpha family class A member 1)
- ZDHHC14 (zDHHC palmitoyltransferase 14)
- SP100 (SP100 nuclear body protein)
- DNER (delta/notch like EGF repeat containing)
- CFAP299 (cilia and flagella associated protein 299)
- IL1RAPL1 (interleukin 1 receptor accessory protein like 1)
- GBE1 (1,4-alpha-glucan branching enzyme 1)
- SERPINE1 (serpin family E member 1)
- DDX60L (DExD/H-box 60 like)
- SEMA3C (semaphorin 3C)
- RNF213 (ring finger protein 213)
- EHBP1 (EH domain binding protein 1)
- FMNL2 (formin like 2)
- PLSCR1 (phospholipid scramblase 1)
- TSC22D1 (TSC22 domain family member 1)
- IFIH1 (interferon induced with helicase C domain 1)
- VCL (vinculin)
- TNS3 (tensin 3)
- TM4SF1 (transmembrane 4 L six family member 1)
- ZC3HAV1 (zinc finger CCCH-type containing, antiviral 1)
- TMSB10 (thymosin beta 10)
- EIF2AK2 (eukaryotic translation initiation factor 2 alpha kinase 2)
- TMSB4X (thymosin beta 4 X-linked)
- IFI6 (interferon alpha inducible protein 6)
- RPS8 (ribosomal protein S8)
- TGM2 (transglutaminase 2)
- RPL35A (ribosomal protein L35a)
- IFIT3 (interferon induced protein with tetratricopeptide repeats 3)
- ECE1 (endothelin converting enzyme 1)
- EPHA4 (EPH receptor A4)
- ZSWIM6 (zinc finger SWIM-type containing 6)
- BCAR3 (BCAR3 adaptor protein, NSP family member)
- RPS19 (ribosomal protein S19)
- CAPRIN2 (caprin family member 2)
- NEK10 (NIMA related kinase 10)
- WARS1 (tryptophanyl-tRNA synthetase 1)
- SOD2 (superoxide dismutase 2)
- NT5E (5'-nucleotidase ecto)
- MYOF (myoferlin)
- EFNA5 (ephrin A5)
- B2M (beta-2-microglobulin)
- SMURF2 (SMAD specific E3 ubiquitin protein ligase 2)
- RPL36 (ribosomal protein L36)
- TPT1 (tumor protein, translationally-controlled 1)
- DPH6 (diphthamine biosynthesis 6)
- RPL37A (ribosomal protein L37a)
- PMP22 (peripheral myelin protein 22)
- FTL (ferritin light chain)
- SRGAP1 (SLIT-ROBO Rho GTPase activating protein 1)
- IFIT2 (interferon induced protein with tetratricopeptide repeats 2)
- SRGN (serglycin)
- PNPT1 (polyribonucleotide nucleotidyltransferase 1)
- OAS3 (2'-5'-oligoadenylate synthetase 3)
- RAB7A (RAB7A, member RAS oncogene family)
- CMIP (c-Maf inducing protein)
- INTS6 (integrator complex subunit 6)
- NPAS2 (neuronal PAS domain protein 2)
- PRELID2 (PRELI domain containing 2)
- RPLP2 (ribosomal protein lateral stalk subunit P2)
- SLC25A37 (solute carrier family 25 member 37)
- THSD4 (thrombospondin type 1 domain containing 4)
- ZFP36L1 (ZFP36 like 1 zinc finger CCCH-type)
- WSB1 (WD repeat and SOCS box containing 1)
- SLC4A7 (solute carrier family 4 member 7)
- IFITM1 (interferon induced transmembrane protein 1)
- HDAC9 (histone deacetylase 9)
- ZNFX1 (zinc finger NFX1-type containing 1)
- HELZ2 (helicase with zinc finger 2)
- RPL31 (ribosomal protein L31)
- RUNX1 (RUNX family transcription factor 1)
- PTK2 (protein tyrosine kinase 2)
- VMP1 (vacuole membrane protein 1)
- SERPINA3 (serpin family A member 3)
- RPS24 (ribosomal protein S24)
- CDK6 (cyclin dependent kinase 6)
- SERPINB9 (serpin family B member 9)
- RPS6 (ribosomal protein S6)
- RPL38 (ribosomal protein L38)
- MACF1 (microtubule actin crosslinking factor 1)
- RPL12 (ribosomal protein L12)
- SDK1 (sidekick cell adhesion molecule 1)
- DENND1A (DENN domain containing 1A)
- PRKCE (protein kinase C epsilon)
- PARP9 (poly(ADP-ribose) polymerase family member 9)

Gene list: Ponatinib_MIA PaCa-2
Ponatinib perturbation in MIA PaCa-2 cell line (Tahoe Therapeutics)
